Organism: Homo sapiens
Source: Enrichr library HDSigDB Human 2021
Set type: gene signatures collected for Huntington's disease research
Resource: https://www.hdinhd.org/

Genes (547):
ATOX1, TIMM10B, LRTOMT, KRTCAP2, CARTPT, TCEA3, CYB5R3, CGNL1, SAA2, TMEM41A, NDUFA7, HTRA1, EMC4, H4C6, CLMP, CEBPZOS, SLC35F3, ATP5MJ, UBE2A, S100A10, MED9, CAPN1, MEDAG, FBXW8, SNCG,
ANKRD29, NCBP2, SMDT1, ADAM8, KCNJ14, TLCD3B, KMT5B, DEFB136, JPT1, HSPB6, ARHGAP9, REM2, NCBP2L, UFSP1, MRPL12, CIAPIN1, SLC45A4, KIF22, ASB1, UBE2W, TRIP10, GNG4, VDR, PLPP1, RAB4B,
SELENOM, AJAP1, CCDC122, TMEM205, SLC35B2, PPM1J, TIMCC, FXYD7, CADM3, H4C5, NME2P1, ATAD1, NDUFAB1, NUBP1, HDDC2, H2AJ, CHCHD1, SERP1, CPNE8, SIGMAR1, SLC19A1, TMEM255A, FHOD3, NBDY, LCN2,
C1QL2, ISCA2, SDHAF4, VPS51, ARPC5L, TMEM256, H3C13, CMSS1, TAF4B, CBR3, RAB39A, FKBP1A, DNLZ, STBD1, SLC68A1, CHCHD3, DNAH2, RALGPS1, IRAG1, TRAPPC1, PERP, FILIP1, SLC29A4, SCAMP1, ENTPD4,
H3C14, LBHD2, TRPV2, OSTF1, SEM1, PET100, RPP21, POLE3, DDTL, DPM1, PITX2, RCOR3, ZNF804A, TMEM63C, MAP1LC3B2, TNFRSF12A, ANKRD6, BUD31, ATP8B3, LAYN, TFF1, AKR7A2, TNFSF12-TNFSF13, GLRX3, OGFOD1,
DENR, H2AC4, GRWD1, H4C2, ELF5, CCDC74B, RTBDN, UFM1, DNAJC2, MFAP3L, ITSN1, PCDHB4, NME2, SHLD1, VPS11, CLU, IFITM10, CDADC1, EEF1AKMT1, NRIP3, TOMT, ARHGAP42, KCNG1, CKS2, ANXA2,
SNURF, MIEN1, MRPL28, IMMP2L, UBL5, SNRPN, B4GALT7, INIP, CISD3, THAP1, RAB3D, ITPR3, ATP6V1F, SRD5A3, POLR3K, TESC, GFRA1, SEC61G, ALDH1A1, PAPPA, PPIF, TNIP1, BIRC5, PRPH, GLYAT,
ISL2, MAP1LC3B, KCNK3, MRPL52, CRTAC1, RSPO2, TMSB10, POLR1D, IL7, CAPNS1, PARP3, RNF14, SAPCD1, MCTP1, NRG1, MEST, GOSR2, NDUFS4, ARHGDIG, BOD1L2, H4C1, GNMT, NONO, UTS2, MFF,
AP2S1, MARCHF11, PEX5L, ZBTB46, HOATZ, CELA1, TUBB6, NME1-NME2, SCPEP1, MARCHF3, FUCA2, POMGNT2, PAGR1, LYSMD4, VWA7, NDUFB2, POMC, NELL2, ITM2A, SH3BGR, BOLA2, RGS4, TNFSF13, SPRN, HNRNPAB,
SHC2, TPPP3, AGTRAP, CACNA2D3, STMP1, COX20, ELOB, SERF1A, STK38L, MED10, BOD1, CDC34, CDH22, IDNK, GPX4, GTF2H4, CD24, H4C4, MTFR1L, NUDT4, NAA30, NDUFV3, ISCA1, LCP1, NLK,
BCL6, COX19, SCX, COMTD1, HSPB8, SNHG10, ANKRD24, BUB1B-PAK6, CCDC74A, MED8, EGLN3, TMEM42, MRPL13, TMEM208, MLEC, MRPL47, OST4, CYB5R1, RPRML, NDUFB1, ADGRA1, FBXL21P, CD40, TUBA8, MRPL57,
TARBP2, NFKBIE, STK32A, ZNF136, CALCA, ARMCX6, H4C14, HPN, FLT4, FAM229B, CAPNS2, PPM1H, CLVS1, SLC5A5, VAMP1, E2F1, SHH, ATPAF1, HTR1D, ATP1A1, H2AC8, ARL16, H4C3, TSPAN33, IGSF21,
CDA, CCDC124, ECEL1, RPF2, CHODL, SYNDIG1L, PFDN1, ELOF1, HTATIP2, LRRTM4, TEX261, ITGB3BP, GNA14, PRELID1, SLC10A4, CACNA2D1, MFSD1, DLEU7, SAA1, TSACC, SERPINB6, PCBD1, SERINC4, HOXC5, TMEM160,
POLR3G, PLXDC1, CHCHD5, ACLY, TIMM13, TAF10, CDK5R2, USP50, SMIM12, TPD52L1, MNX1, TTR, PHTF2, H4C12, ELL, WDR90, ZSWIM7, SYNC, PIN1, CCDC88C, TSPAN13, AKR7A3, WNT9A, H4C13, NPR3,
SH3BGRL3, MYCBP, MXRA7, UBL4A, AKR7L, TMEM74, GPR3, TPGS2, HEBP2, FKBP1C, CCDC159, WNK4, CALHM5, CST6, ANXA2P2, ZNRD2, CA7, NUTF2, GNG2, NINJ1, RFK, CFI, CGGBP1, GNG13, TEDC2,
CBX1, LHX4, HSPE1, RGS7BP, TSPAN18, PREB, MKKS, ZNF333, TBCA, CEND1, GBA2, MTHFSD, EIF4EBP1, LGALS1, BSCL2, TMEM248, ISOC1, TCTA, P4HTM, ISL1, LAMTOR2, FGF1, VWC2, THRSP, NPDC1,
SLC25A39, TNFSF12, NXPH1, HIGD1A, SRXN1, CHCHD6, TXNRD2, CDPF1, KCNMB4, FGF18, H4C11, RILP, MASP1, SS18L2, PAK6, ARHGAP36, HSBP1L1, REEP5, PWWP3B, L3HYPDH, SERF1B, CDHR1, TXNRD1, FBXO2, PPP1R12C,
CCL17, H4C15, CKS1B, PIGP, UQCC2, SLN, PACRG, DFFA, POLR2L, STT3B, FKBP1B, ROMO1, STMN2, EGFL7, CETN4P, SPP1, KCNG4, BOLA2B, RBM11, SPATA24, SERPINA3, HSPA12A, IRX3, PRSS12, SLIRP,
SLC18A3, CD55, ZNF670, TOMM7, CRIP2, AMHR2, YKT6, DDT, PRDX4, RET, GCHFR, TMEM167A, WFS1, LRRC73, POP5, ZWINT, TTC9B, PCTP, LYPD6, TCERG1L, ANXA4, SLC41A2, SAXO2, OCIAD2, TTPAL,
UHMK1, CDIPT, RASL10A, RNASEH2C, SUSD2, ANKRD12, PCBD2, ESD, ANAPC16, SLC41A3, BEAN1, ADCK2, ITGB5, CMC2, DNAJC5, ACP1, SRP14, MMP9, SLC25A1, SDHAF3, BCAS2, CD151, SYT2, TTC39A, SYNJ2BP,
POPDC3, PCMT1, CYP4X1, EDF1, CCDC28A, RABEP2, PTRHD1, RASGRF1, HSD17B2, VCPKMT, CENPW, NOP10, HSPA9, COA3, PPM1F, TPRG1, H4C8, H4C9, GYG1, UCN, TMSB15A, MYADML2, CT55, SMIM29, CPT1A,
SLC5A7, GRIN3B, TAMM41, BBLN, LRRTM3, HSPB1, TXN, TMEM128, FSTL1, PALMD, PDZD11, GNPNAT1, TLK2, LGI3, PPP2R2D, DYNLL2, ARMCX2, DNAJC21, P2RX6, SNRPD2, H4C16, H3C15

Gene list: Mouse Spinal Cord Motor Neuron Markers PMID19013282
Study: PMID:19013282
